Gene list: GSE155031_5_v_2_dextran_human
Species: Homo sapiens
Database: Harmonizome dataset RummaGEO Drug Perturbation Signatures
Description: control replicate cell line sh sy5y untreated (24h) neuroblastoma vs tepa+ifn treated replicate cell line sh sy5y 24 hours neuroblastoma (RummaGEO, )
Study: GSE155031
Link: https://rummageo.com/term-search?q=GSE155031
Set type: drug perturbation
Association: gene-drug perturbation associations by differential expression of gene following drug perturbation
Measurement: gene expression by RNA-seq

Increased expression (530):
ABCB1, ABCC5, ABHD16A, ABHD2, ACP3, ACSL5, ACSS1, ACTA2, ACTMAP, ACVR1, ADAMTS6, ADAR, ADGRE1, ADORA1, ADRA2A, AEN, AFF1, AGPAT3, AK2, ALDH1L2, ALPK1, ALPK2, AMER1, AMOT, ANGPTL1,
ANKFY1, ANO2, ANO4, ANXA10, AOC3, AOX1, APOBEC3C, APOBEC3G, APOL1, APOL2, APOL3, APOL4, APOL6, AQP3, ARSJ, ASCC3, ASCL1, ASNS, ASPHD2, ASS1, ATF3, ATL1, ATP10A, ATP10D, ATP7A,
B2M, BATF2, BATF3, BAZ2A, BCL2L13, BCL6, BCO1, BLTP3A, BRSK2, BST2, BTN2A2, BTN3A1, BTN3A2, BTN3A3, C14orf93, C1QTNF6, C1R, C1S, C2CD2, C4orf33, CALCOCO2, CAPN5, CARD16, CASP1, CASP4,
CASP7, CASP8, CBR3, CCDC194, CCL21, CCSAP, CD274, CD47, CD5L, CDK12, CDK18, CDPF1, CEBPB, CERS1, CFB, CFH, CHD3, CHD6, CIAO1, CIITA, CLEC16A, CLIC2, CMPK2, CMTR1, CNDP2,
CNNM1, COG1, COX14, COX15, COX19, CR1L, CRYBG1, CSAG2, CSAG3, CSF1, CSNK1G1, CTNNBL1, CTSO, CTSS, CUX2, CX3CL1, CXCL10, CXCL11, CXCL16, CXCL9, CXorf38, CYFIP2, CYP2J2, DCAF4, DCTD,
DDB2, DDO, DDX60, DDX60L, DES, DGLUCY, DHX33, DHX58, DIO2, DIPK1A, DNAH10, DNLZ, DNPEP, DOCK10, DOCK9, DRAM1, DTX3L, DUS2, DUSP2, DYNC1I1, EARS2, EBF3, EEF2K, EHD4, EIF2AK2,
EPSTI1, ERAP1, ERAP2, ERP29, ERVK3-1, ETV6, EXOC1L, EYA4, FAM111A, FANCC, FARS2, FASN, FAT4, FBXO6, FBXW10B, FBXW8, FCMR, FGL1, FLRT3, FLT3LG, FN1, FOXD2, FOXI3, FYCO1, FZD5,
GADD45B, GANC, GATAD1, GBP1, GBP2, GBP4, GBP5, GBX2, GCC1, GCNT4, GIMAP2, GKN1, GLRX, GMPR, GNB4, GOLM1, GON4L, GPM6B, GRAMD2A, GREM2, GRK5, GSTK1, GUCA1ANB-GUCA1A, GUCA1C, HAO1,
HAPLN3, HAS2, HEG1, HELB, HELZ2, HERC5, HERC6, HLA-A, HLA-B, HLA-C, HLA-DOB, HLA-E, HMCN2, HMX1, HNF4G, HNRNPC, HSBP1L1, ICAM1, ID1, ID2, IDO1, IFI16, IFI27, IFI30, IFI35,
IFI44, IFI44L, IFI6, IFIH1, IFIT1, IFIT1B, IFIT2, IFIT3, IFIT5, IFITM2, IFNAR2, IFNW1, IGFBP5, IL10RB, IL12A, IL12RB2, IL15, IL15RA, IL18BP, IL22RA1, IL23A, IL7, INO80, INPP1, IRF1,
IRF2, IRF8, IRF9, ISG15, ITPKC, JADE2, JAG1, JAK2, KALRN, KCNIP4, KCNMA1, KIAA0040, KIAA0319L, KICS2, KIF13B, KIF26A, KTI12, L3MBTL4, LAMP3, LAP3, LARS2, LAYN, LCP2, LGALS3BP, LIF,
LIMA1, LINC02610, LMO4, LOC102724023, LRCH2, LRRC23, LRRC61, LRRTM2, LYPD5, LZTS1, MAN2B2, MAOB, MAX, MCM3AP, MDGA1, MDM2, MED13L, MEGF11, MFSD12, MID1IP1, MITF, MKNK1, MLKL, MOB3C, MOV10,
MTHFD1L, MTUS1, MVP, MX1, MX2, MXRA5, MYCBP2, MYD88, MYRIP, NAMPT, NAPSA, NAV2, NDUFA9, NFATC2IP, NLRC5, NLRX1, NMI, NNAT, NOD1, NPTX2, NRG2, NRN1, NRP1, NSUN4, NT5C3A,
NUB1, NUCB1, OAF, OAS1, OAS2, OAS3, OASL, ODF2L, OGFR, OPTN, OSMR, PANK4, PAQR7, PARP12, PARP14, PARP3, PARP9, PATL1, PCGF1, PCGF5, PCNX2, PDCD1LG2, PDGFRL, PFKP, PGBD2,
PGC, PI4K2B, PIK3AP1, PLA2G4C, PLAAT3, PLAAT4, PLEKHA4, PLEKHG4B, PLSCR1, PLXNA2, PLXNC1, PMAIP1, PML, PMP22, PNPO, PNPT1, PODXL, POLD4, POLR3D, PPM1K, PRICKLE1, PRKCQ, PRRC2C, PSMA6, PSMB8,
PSMB9, PSME1, PSME2, PTCD1, PTCD2, PTK2B, PTN, RAB27A, RAB29, RABEPK, RBCK1, RBMXL1, RCL1, RCN1, RET, RHEBL1, RIGI, RIPK1, RIPOR2, RND3, RNF114, RNF13, RNF144B, RNF19B, RNF213,
RPP38, RPS27L, RRS1, RSAD2, RTBDN, RTP4, RUFY4, SAMD9, SAMD9L, SAMHD1, SCN2A, SCO1, SEC14L2, SEC14L3, SEMA4D, SEPHS2, SERPING1, SESN1, SETD5, SETX, SGF29, SH2B3, SH3TC2, SHFL, SHISA5,
SHROOM3, SIDT1, SLC25A28, SLC25A38, SLC28A3, SLC30A8, SLC38A8, SLC39A10, SLC7A2, SLC8A1, SLIT2, SLITRK3, SMAD9, SMIM10L2B, SNAI2, SNTG1, SOCS3, SP100, SP140L, SPACA3, SPATA1, SPATA18, SPATS2L, SPSB1, SQOR,
SSTR2, STAC, STAT1, STAT2, STAT3, STK24, STON2, STX16, STX17, SURF6, SUSD6, SYTL3, TAF8, TANC2, TAPBP, TBC1D9, TBX3, TCIM, TDRD7, TENM4, TESK2, TEX19, TGM2, THEMIS2, TLR3,
TMCO4, TMEM179B, TMEM229B, TMEM35B, TMX4, TNFRSF10B, TNFRSF14, TNFRSF1B, TNS1, TRABD2B, TRAF1, TRAFD1, TRANK1, TRIM14, TRIM16, TRIM21, TRIM22, TRIM25, TRIM26, TRIM38, TRIM5, TRIM56, TRIM6-TRIM34, TRIM69, TRIM7,
TRIO, TSPAN15, TVP23A, TXNL4B, U2AF1, UBA7, UBE2L6, UCN, UGT3A2, UQCC1, USP15, USP18, USP25, USP42, VAMP5, VGF, VWA3B, WARS1, WDFY1, WDR25, XAF1, XRN1, YEATS2, ZBTB40, ZCCHC2,
ZFYVE26, ZNF250, ZNF3, ZNF79, ZNFX1

Decreased expression (373):
ABLIM1, ABTB3, ACO1, ADAM12, ADARB1, ADGRA3, ADGRL2, ADGRL3, AFDN, AGO2, AGPAT5, ALG10B, AMMECR1, AMPD3, ANKRD44, APPL2, ARB2A, ARHGEF6, ARL10, ARL17B, ARL4C, ASAH1, ASH1L, ASXL3, ATP11B,
ATP2B4, ATP6V1G2, ATPSCKMT, AXIN2, BACH2, BCL2, BMP2, BNIP3L, BORCS5, BTBD7, C15orf61, C1orf21, CABCOCO1, CACNA2D3, CALM2, CALU, CAMK2D, CAMKMT, CAPN2, CAPN6, CBLN2, CBLN4, CBX5, CCDC3, CCDC80,
CCIN, CCPG1, CD24, CDC16, CDH19, CDHR1, CDK19, CDK5RAP2, CDKL2, CEP20, CERK, CERT1, CGNL1, CHRM3, CLCN4, CLDN16, CLSTN2, CMTM4, CNKSR3, CNTN1, COL1A2, COLEC12, COQ10A, COX11, CPED1,
CPNE3, CREG1, CRYM, CTDSPL, CTSH, CYRIA, DCBLD2, DCX, DDX3X, DGKB, DLG1, DPY19L3, DYRK2, EDIL3, ELL2, ELMOD2, ELOVL2, ELP4, ENTPD4, ERMP1, EXPH5, EYA1, FAABTP, FAM171A1, FAM171B,
FAM20B, FBXO28, FIG4, FMNL3, FOXO1, FRRS1L, FRZB, FUT9, FZD1, FZD7, GCG, GDF11, GET1, GFRA3, GGTA1, GLCCI1, GLCE, GLMN, GNG2, GOLGA6L4, GOLGA8H, GPAM, GPC6, GPR34, GPR4,
GPRASP1, GPRASP2, GPSM2, GREM1, GUCY1A2, H2AZ2, HAPSTR1, HEPH, HIBCH, HNRNPA0, HNRNPH1, HOMER2, HOXD8, HPCAL4, HS3ST2, HS6ST2, ICA1, IER3IP1, IFT70A, INSM2, IRAK1BP1, IRF6, IRS2, ITGB8, KCNC4,
KCNH1, KCNQ3, KIAA1549, KIDINS220, KIF3A, KIT, KLF12, KLHL27, KLHL36, LARP1B, LGR4, LHFPL6, LHX9, LMBR1, LNPK, LONRF2, LRP12, LRRC4, LUZP2, MAGEA9, MAGED4, MAGEE2, MAMLD1, MAN1A2, MAP3K20,
MAP6, MARCHF3, MARCHF6, MAT2A, MATN2, MBTD1, MED12, MED28, MEGF10, MFSD6, MMP16, MRAP2, MSMO1, MTERF2, MTURN, MUC15, MYH10, MYO1D, MYO5A, MYO5C, MYZAP, NAALAD2, NALF1, NANOS1, NAP1L5,
NBEA, NBPF3, NCALD, NDRG2, NEFL, NEFM, NELL1, NFIA, NFIB, NFYA, NHSL2, NOVA1, NR2F1, NRAS, NT5C1A, NUP62CL, ONECUT2, OR2M4, OTUD3, OXTR, PABPC1L2A, PALS2, PBX1, PBX3, PCDHB3,
PCDHGB7, PCNX4, PCYOX1, PDE3B, PDK3, PDZD8, PGAP1, PHF21B, PIGM, PITPNC1, PLA2G12A, PLCB4, PLCD4, PLD5, PLEKHM3, PLPP5, PLPPR4, PLXDC2, POC1B-GALNT4, PPFIBP1, PPP1R3B, PPP2R3A, PRCP, PRKAG2, PRKCA,
PRKD2, PROC, PRR11, PRSS35, PSD3, PTEN, PTGER3, RAB22A, RAB4A, RASSF2, RBAK-RBAKDN, RBM3, RCAN2, RCAN3, REEP1, REEP3, RERG, RETREG1, RFLNB, RGS17, RHOQ, RHOU, RIMKLA, RNF145, RNF150,
RNF175, RORA, RPS6KA6, SCAPER, SCD, SDC2, SEL1L3, SEMA6D, SERTAD4, SESN3, SESTD1, SFPQ, SHC3, SLC12A6, SLC23A1, SLC25A36, SLC30A1, SLC35B3, SLC35E3, SLC35F5, SLC9A7, SLC9D1, SLITRK6, SMARCE1, SMIM10L1,
SNAP25, SOCS5, SORT1, SOS2, SPARCL1, SPOCK1, SPRING1, SRGAP1, SS18L1, ST6GAL2, ST8SIA2, ST8SIA3, STK39, STRBP, SWAP70, SYT14, SYT16, TBC1D19, TBC1D4, TENM3, TET3, TFAP2B, TGFBR1, THRB, TIAM1,
TIAM2, TIMP3, TMEM117, TMEM150C, TMEM168, TMEM170B, TMEM229A, TMOD2, TMTC1, TPD52, TRIB1, TRIM2, TTC3, TTC39C, TULP3, UBE2Q2, UBE4B, UNC119B, USP13, VASH2, VPS36, VSNL1, WDR35, WIPF1, XKRX,
XYLT1, ZBED11, ZBED6, ZFHX4, ZFP28, ZFTA, ZIC4, ZNF189, ZNF286A, ZNF440, ZNF443, ZNF528, ZNF577, ZNF586, ZNF614, ZNF627, ZNF648, ZNF649, ZNF714, ZNF778, ZNF780B, ZNF792, ZNF850
